Set: CNTN5
Species: Homo sapiens
Database: Harmonizome dataset LINCS L1000 CMAP CRISPR Knockout Consensus Signatures
Description: contactin 5. The protein encoded by this gene is a member of the immunoglobulin superfamily, and contactin family, which mediate cell surface interactions during nervous system development. This protein is a glycosylphosphatidylinositol (GPI)-anchored neuronal membrane protein that functions as a cell adhesion molecule. It may play a role in the formation of axon connections in the developing nervous system. Alternatively spliced transcript variants encoding different isoforms have been described for this gene. [provided by RefSeq, Aug 2011] (NCBI Entrez Gene Database, 53942)
Link: https://ncbi.nlm.nih.gov/gene/53942
Set type: gene perturbation
Association: gene-gene associations by differential expression of gene A following perturbation of gene B
Measurement: gene expression by L1000 assay

Increased expression (250):
METRN, TGFBI, RTN2, TSPAN13, XIC, TNNT1, PTGS2, FBXO11, CDCA4, EFNB2, LGALS1, MB, TGFB1, GNA11, LPCAT1, RAPSN, NRGN, EEF1A2, RNASE1, SLC6A8, ABHD6, TNNI2, PTCH1, MYBPC1, ANKRD10,
KANK2, PMP22, AGR2, ZBTB18, DNAJA3, H1-0, TXNIP, AKR7A2, SRC, ESR1, ACTA1, MAP7, GRIA2, P4HB, ACADVL, NFATC3, PTMS, REEP1, MYL1, HOOK2, ENO3, STAT3, TTN, SPINK2, USP13,
RYR1, PTP4A3, FOXM1, CDC25B, CKM, COL4A2, NMU, RXRA, MGRN1, SUB1, PDE4A, HAUS3, DMPK, SLC29A1, LMNB2, KLHL41, TNIK, EPHX1, GOLM1, MYL2, ANXA6, TNNC2, PBX1, KIF20A, DES,
IGF2BP3, MEF2C, ELAPOR1, NSMF, ABCA2, TMSB15A, THOC6, MTA1, HELLS, SRRM2, SLIT2, PAFAH1B1, AKT1, DLK1, PDLIM7, TCF4, NUSAP1, PDLIM5, SI, COL6A2, TK1, MTCL1, LY6E, PTK2, NELFB,
PACSIN3, SCAMP4, ITPR3, NTRK2, PRDX2, SLC24A3, NUDT9, STXBP2, APOD, OBSL1, KIF18B, SFRP1, MAZ, SMARCA4, CGA, STAB1, MACROD1, HSPB1, DGKZ, LRIG1, F13A1, FCGRT, TMEM158, PLCB3, LTBP2,
PLXND1, CST3, GCNT1, DIO2, FUS, DVL1, TFF3, TPM3, DAPK1, CTSH, DBF4, SKP2, TNNC1, MBOAT7, FZD2, PHACTR2, HPGD, SLC7A5, AGRN, FASN, TAF15, TIMELESS, GGA1, DLG5, MYH3,
NUCB1, LOXL2, TNNT3, DEGS1, OLFM1, MSX1, NSD2, SLC37A4, AKAP7, COQ2, PLTP, G6PD, MAGED1, CDS1, TNNI1, PPA2, PDLIM3, CBX1, ACTC1, MFAP2, NKX2-1, GUSB, RHOBTB2, IL13RA2, BMP4,
BIN1, RBM38, SPARCL1, MYH2, AP2M1, TECR, RHOBTB3, TMEM45A, ABCC4, RNPS1, DSE, SLC7A8, EFHD2, DKFZP586I1420, ACTN4, GNG12, FEN1, ATP6V0A1, FBP1, GLB1L2, INPP5A, PFKM, PGC, HNRNPR, SLC2A4RG,
UAP1, SFXN3, CBX6, RERE, SMYD3, PILRB, MXRA7, CD320, GALNT10, PDPK1, ELN, AKR1B1, PROM1, FIS1, SIRT3, C2CD5, PTPA, SH2B2, TRIB3, ZHX2, ADCY9, PTK7, LONP2, EML3, TACC3,
APMAP, UBE2G2, PCGF3, NOTCH2NLA, NCOR2, CYP2B6, CAPN6, CIT, LIMCH1, PTPN13, NXN, ICMT, KCNK3, CD209, IMPA2, HMG20B, CDC42BPB, MPHOSPH9, RTL8C, TGFB1I1, CCNL2, LTBP4, GOLGA8A, SNRNP70, NANOG

Decreased expression (250):
DEFB1, CSTA, CHAC1, LCN2, FABP5, IFI27, MAL, TRIM22, KLK10, ACTA2, CXADR, NEBL, KRT14, UCHL1, ANXA1, CCL20, ISG20, RGCC, COG7, CXCL8, RARRES1, THBS2, ATF3, EIF5, PI3,
DDX11, GPX2, DIPK1A, RTP4, CEMIP, GCH1, UBE2L6, TP53I3, WASHC4, S100A8, SERPINA5, TADA2A, TM4SF1, BTG3, SERPINB2, HSD11B2, F2RL1, TUBB2A, KLK6, CEACAM1, HTRA1, AKR1C2, S100A9, BBOX1, WDR7,
DHRS9, MYO1B, SLPI, ADAM10, CLCA4, VSNL1, POLR2D, AZIN1, STMN2, DCN, ROBO1, THBS1, CEBPD, SPON1, KRT5, SERPINB1, RPS4Y1, GIMAP6, MUC4, TACSTD2, LXN, DOK5, TRIM29, CMAHP, RIPK2,
RAP1B, EXOC5, TMEM230, KLK7, IRF1, MYRF, STON1, SSR3, IFI44L, CALB1, ALOX5, GCA, SSPN, CXCL11, GIMAP4, SLC38A2, TUBB2B, MUC16, PARVA, MME, RCAN1, FLRT3, ABLIM1, STX12, APOL2,
NMD3, ALB, MSMB, BEX4, UGP2, ID4, PITX3, CDKN1A, PREPL, CLNS1A, PLSCR1, GULP1, RBBP4, DPYD, CXCL10, CFB, ME2, BHLHE41, PTGER2, KIF5C, EIF2S3, ZNF706, HNMT, RGS4, SPRR1A,
ACAA2, RTCA, IGLL1, SELL, SGCE, F3, HSPD1, GABRP, SNAP25, KLK8, ANXA2P2, KCTD12, CA2, AGTR1, ADIRF, FRMD4B, HIGD1A, TMPRSS4, MACIR, YPEL5, RRS1, GBP2, PERP, CD96, LPAR6,
TNFSF10, ASPA, USP15, EDN1, SH3GLB1, CAST, MVP, ATP10B, INA, ATP6V1H, ADD3, TSPAN3, AREG, KRT6A, NT5E, AKR1C3, CD38, KLF6, ARHGAP15, EMP1, CNTN1, MFAP5, GNA13, KRT15, LZTS3,
CXCL12, RALB, ELF3, OPTN, TRIB2, ECM2, RARRES2, NPR1, ABCG2, GOLT1B, SPRED2, LAMC2, DAXX, IL1R1, AP2B1, IMPA1, SLC6A14, CRYAB, OSBPL1A, ANG, CLDN10, AKR1C1, FGFR4, MT1X, RAB1A,
UXS1, BACH2, BAMBI, HYAL1, SRPX2, FGFR1, PRRG1, EVI2A, SGPP1, CSNK2B, IFNGR1, OSBPL9, NEDD9, FAM171A1, SMS, DEPP1, SLC16A4, LRRC8D, CLIC5, CD55, TMEM140, DNAJC6, CGGBP1, SSR1, POU4F1,
MAP1LC3B, TAP1, NAV3, SMAD3, TSG101, ASS1, ALDH3B1, S100B, OAS2, AGPS, KRT23, GMDS, S100A7, EAF2, SOX10, IPO7, EHF, CCN2, SMYD2, SPRR2B, SPRR1B, MT1HL1, FGB, GASK1B, HBD
